Organism: Mus musculus
Source: Enrichr library RNAseq Automatic GEO Signatures Mouse
Set type: genes differentially expressed between conditions of a GEO RNA-seq study

Up-regulated or higher (250):
Knl1 Dpt Med23 Cd52 Casp8 Cstf2t Slx4ip H2-Aa Rexo5 Arhgdib Birc2 Sfxn1 Lratd1 Top2a Impa2 Slc25a30 Zfp809 Tubb2b Lilrb4b Aspm Haus6 Alg10 Topbp1 Prrg1 Nkain3
Slc11a1 Tmem95 Enoph1 Dennd2b Napepld Pimreg Mad2l1 Il1rn Smim3 Sqor Lpin1 Gpalpp1 Slfn2 Rasgef1b Chpf2 Zgrf1 Art4 Exosc8 Eme2 Adgrl2 Zcchc24 Frk Htra1 Gata3 Htra3
Afmid H2-Q5 Atr Gm4735 Srgn Il23a Plcl1 Arhgap33 Chd9 Ly6e Rin2 Plbd1 Proser1 Aldh18a1 Ehf Trp53inp1 Fen1 Isg15 Bpnt2 Ccdc77 Fpgt Cytip Pttg1 Mfap3 H2-Q1
Vegfd Pign Dapp1 Cenpo Lig1 Ccl9 Ndufaf5 Edn1 B2m Rgs10 Atp6v0a4 Mmp19 Tmem140 Zkscan14 Gm10052 Hsf2 Stap1 Mki67 Anln Gprin3 Ly96 Chl1 Slc40a1 Poglut1 Prc1
H2-Q2 Pltp Icam1 Mre11a Il6ra Adamtsl1 Mon1b Pck2 Bhlhe40 Dzip3 Fbn2 Rsad2 Zbtb18 Slco2b1 Psmb8 Cdca7l Lrpprc Slc35a3 Cenpi H2-Q10 Ptafr Aldh1l2 Ccdc167 Gm8623 Itih5
Dcn mt-Nd5 Kif14 Mmp12 Tap2 Slc16a9 Trim23 Pi16 Parp3 Parva Cyp3a13 Coxfa4l2 H2-Ab1 Ppp1r36 Elk3 Immp2l Psmb9 Mcm6 H2-K2 Art3 Ralgps2 Zrsr2-ps1 Lum Mill1 Itgb2
Steap4 Ncald GM9864 Zfp81 Ifi202b Ankrd50 AU018091 Ttc3 Mettl3 Scin Smad3 Dcp2 Itga8 Mndal H2-D1 Ice1 Serpina3n Tfap2a Adam10 Mt1 Slc43a3 CAAA01093181.2 Antxr2 Sema6a Pcca
Parp14 Muc15 Gpc1 Itgb8 Lipt1 Ptp4a3 Gli1 Gm28557 Zfp292 H2-T13 Cdk6 Rell1 H2-Q4 Ptprc Prag1 H2-K1 Gm9830 Rassf9 Lrif1 Tap1 Arl14ep Egflam Emilin2 Calcb Inpp5b
Adgre1 Tent5a Cd74 Hcar2 Panx1 Mcm3 Smc4 H2-Eb1 Zfp994 Il1b Nudcd1 Fhod1 Ccdc18 Mdfic Slc22a23 Lilrb4a Atp6v1b1 Steap2 Rhbdl2 Dbf4 Pmaip1 Ppargc1b Gm13237 Casp4 Fam111a
Slfn9 Nup37 Rrm2 Fastkd1 Dtx3l Gbp6 Itm2a Pdgfc Rnf169 Igtp Mical1 Tfap2c Ammecr1 Fgl2 Arhgap11a Tle1 Prune1 Usp11 Pde4b Mfap4 Epn2 Ifngr1 Slc16a3 Abhd2 Zfp54

Down-regulated or lower (250):
1810055G02Rik, 2510009E07Rik, 2900026A02Rik, 5031439G07Rik, Aacs, Aadac, Ablim3, Actb, Actg1, Adcy1, Adm, Ahdc1, Ak3, Alox8, Ank, Ankrd13a, Ankrd29, Arpc5, Arvcf, Asap2, Atoh8, Atp2a3, Avpi1, Avpr1a, Bag2,
BC029214, Bdnf, Bmp6, Bnc2, Bok, Cacna2d2, Cadm4, Calhm5, Calml3, Camk4, Ccdc149, Ccl27a, Cd34, Cdc42ep1, Cdca4, Cers3, Chat, Chp1, Clcf1, Clic3, Cnksr3, Col4a3, Col4a4, Coro2a, Cpne2,
Cracr2b, Crb3, Csrp1, Ctbp2, Cyp2b10, Cystm1, Dapk2, Dcun1d4, Dgka, Dhrs2, Dnph1, Dock9, Dusp14, Ednra, Egln2, Ehd2, Eif2ak3, Eif3j1, Eif4a-ps4, Eif4a3, Enpp5, Ephx2, Epop, Esyt3, Evi5l,
Exoc3l2, Faap100, Fads6, Fam171b, Fchsd1, Fhdc1, Filip1l, Flnc, Fmn1, Foxc1, Fzd3, Gal3st1, Galnt15, Galnt18, Gcat, Gdpd1, Gfra1, Gfra2, Gjb4, Gm17383, Gm42674, Gm5279, Gm5388, Gm6210, Gm6969,
Gm7589, Gm8399, GM9817, Gpc6, Guca2a, Habp4, Hbegf, Hdgfl3, Hexb, Hhip, Hid1, Hltf, Hmcn1, Hoxa7, Hps3, Hspb1, Dap, Ica1, Igfbp3, Igfbp5, Il31ra, Ism1, Itga5, Itgb6, Itprid2,
Kcnc4, Kcnk2, Kif5c, Klhdc3, Klhl29, Krt75, Krt90, Krtap17-1, Lmbr1, Ltb4r1, Lypd3, Lypd6, Mapk15, Mark4, Mgrn1, Mob3a, Mob3c, Mrgprf, Msx1, Nab2, Naprt, NAT6, Nckap5, Neu2, Neurl1b,
Ngef, Ngf, Nipal2, Nipal4, Myc, Npas2, Nptx1, Nt5c3, Nt5e, Osgin1, Papln, Pbx3, Pbx4, Pcdh1, Pcdhb16, Pcsk6, Pdcl3, Pdlim3, Pitpna, Piwil2, Pja1, Plcg2, Pnpla2, Prkaa2, Prkcz,
Prlr, Prxl2a, Pvr, Rab11a, Ramp3, Rarres1, Rem2, Riox1, Rnf115, Rnf39, RP23-419K14.11, Rufy4, Rundc1, S100a14, S100a3, S100a4, S100a6, Sbsn, Scara3, Scmh1, Scn5a, Sdk2, Sema3e, Sema4b, Serpina3b,
Serpinb3b, Serpinb6c, Sertad1, Sh3rf1, Slc16a14, Slc29a1, Slc2a1, Slc6a6, Slco2a1, Smarca2, Sorbs2, Sphkap, Spock2, Srf, Srgap3, Stfa3, Sulf2, Surf6, Syt9, Tafa5, Tent5c, Tfeb, Tgm7, Thrb, Tmem41b,
Tmem54, Tnfrsf11b, Tnfrsf1a, Tns4, Triobp, Trpv4, Tspan2, Tuba1c, Tuft1, Txnrd3, Ugdh, Upb1, Urah, Usp54, Vasn, Vasp, Vit, Wdr53, Wsb2, Zdhhc9, Zfhx3, Zfp36l2, Zfp703, Zfp954, Zyx

Gene set: Foxc1 Reinforces Quiescence Follicle GSE67404 1
Study: GSE67404
